GSE193157 0 V 1 CHLOROQUINE HUMAN
Homo sapiens, Enrichr library RummaGEO DrugPerturbations 2025

Study: GSE193157
Set type: genes differentially expressed after treatment with a drug or compound
Resource: https://rummageo.com/

Up-regulated or higher (61):
- ABCC8 (ATP binding cassette subfamily C member 8)
- ADGRB1 (adhesion G protein-coupled receptor B1)
- AHNAK2 (AHNAK nucleoprotein 2)
- APOD (apolipoprotein D)
- ARAP3 (ArfGAP with RhoGAP domain, ankyrin repeat and PH domain 3)
- AREG (amphiregulin)
- CCL21 (C-C motif chemokine ligand 21)
- CCR6 (C-C motif chemokine receptor 6)
- CHL1 (cell adhesion molecule L1 like)
- CHRM3 (cholinergic receptor muscarinic 3)
- COL19A1 (collagen type XIX alpha 1 chain)
- CPNE5 (copine 5)
- CREB3L2 (cAMP responsive element binding protein 3 like 2)
- CXCL10 (C-X-C motif chemokine ligand 10)
- DCSTAMP (dendrocyte expressed seven transmembrane protein)
- DUSP5 (dual specificity phosphatase 5)
- ESR2 (estrogen receptor 2)
- FAM131B (family with sequence similarity 131 member B)
- FAM156B (family with sequence similarity 156 member B)
- GFRA1 (GDNF family receptor alpha 1)
- GPR37 (G protein-coupled receptor 37)
- H2AC19 (H2A clustered histone 19)
- IL11 (interleukin 11)
- ITGA10 (integrin subunit alpha 10)
- ITGB8 (integrin subunit beta 8)
- ITPR3 (inositol 1,4,5-trisphosphate receptor type 3)
- JPH1 (junctophilin 1)
- KCNG1 (potassium voltage-gated channel modifier subfamily G member 1)
- KCNN4 (potassium calcium-activated channel subfamily N member 4)
- KLK6 (kallikrein related peptidase 6)
- KNDC1 (kinase non-catalytic C-lobe domain containing 1)
- LCN10 (lipocalin 10)
- LIF (LIF interleukin 6 family cytokine)
- LRRC37A3 (leucine rich repeat containing 37 member A3)
- MDGA1 (MAM domain containing glycosylphosphatidylinositol anchor 1)
- MPZ (myelin protein zero)
- MRPS6 (mitochondrial ribosomal protein S6)
- OSBPL10 (oxysterol binding protein like 10)
- P2RX5 (purinergic receptor P2X 5)
- PIEZO2 (piezo type mechanosensitive ion channel component 2)
- PRUNE2 (prune homolog 2 with BCH domain)
- PTGDS (prostaglandin D2 synthase)
- PWWP3B (PWWP domain containing 3B)
- RELN (reelin)
- RIPOR2 (RHO family interacting cell polarization regulator 2)
- RORB (RAR related orphan receptor B)
- ROS1 (ROS proto-oncogene 1, receptor tyrosine kinase)
- RTL1 (retrotransposon Gag like 1)
- SEMA6B (semaphorin 6B)
- SLC20A1 (solute carrier family 20 member 1)
- SLC24A5 (solute carrier family 24 member 5)
- SLC5A3 (solute carrier family 5 member 3)
- SOS1 (SOS Ras/Rac guanine nucleotide exchange factor 1)
- SPIC (Spi-C transcription factor)
- SYT12 (synaptotagmin 12)
- TESC (tescalcin)
- TIMP3 (TIMP metallopeptidase inhibitor 3)
- TMEM178B (transmembrane protein 178B)
- TWIST2 (twist family bHLH transcription factor 2)
- USP53 (ubiquitin specific peptidase 53)
- VPREB3 (V-set pre-B cell surrogate light chain 3)

Down-regulated or lower (97):
- SHISA2 (shisa family member 2)
- CHI3L1 (chitinase 3 like 1)
- ARHGEF35 (Rho guanine nucleotide exchange factor 35)
- CT45A1 (cancer/testis antigen family 45 member A1)
- KCNH5 (potassium voltage-gated channel subfamily H member 5)
- ZNF280A (zinc finger protein 280A)
- SEC14L1 (SEC14 like lipid binding 1)
- DDX3Y (DEAD-box helicase 3 Y-linked)
- MDGA2 (MAM domain containing glycosylphosphatidylinositol anchor 2)
- UTY (ubiquitously transcribed tetratricopeptide repeat containing, Y-linked)
- FAM178B (family with sequence similarity 178 member B)
- SPATA31C2 (SPATA31 subfamily C member 2)
- MAGEA10 (MAGE family member A10)
- XAGE1A (X antigen family member 1A)
- OR51Q1 (olfactory receptor family 51 subfamily Q member 1)
- SLC9A3 (solute carrier family 9 member A3)
- MUC15 (mucin 15, cell surface associated)
- MAGEA4 (MAGE family member A4)
- GAD1 (glutamate decarboxylase 1)
- COL11A2 (collagen type XI alpha 2 chain)
- DCT (dopachrome tautomerase)
- PGAP4 (post-GPI attachment to proteins GalNAc transferase 4)
- DLK1 (delta like non-canonical Notch ligand 1)
- HBA2 (hemoglobin subunit alpha 2)
- TBX20 (T-box transcription factor 20)
- CTCFL (CCCTC-binding factor like)
- SLC5A4 (solute carrier family 5 member 4)
- CSAG3 (CSAG family member 3)
- CT45A8 (cancer/testis antigen family 45 member A8)
- TYRP1 (tyrosinase related protein 1)
- SSX1 (SSX family member 1)
- LINGO2 (leucine rich repeat and Ig domain containing 2)
- DSG1 (desmoglein 1)
- SHROOM3 (shroom family member 3)
- SALL1 (spalt like transcription factor 1)
- MAGEA11 (MAGE family member A11)
- GAGE2A (G antigen 2A)
- CEACAM1 (CEA cell adhesion molecule 1)
- MAGEA2B (MAGE family member A2B)
- KDM5D (lysine demethylase 5D)
- TP53TG3F (TP53 target 3 family member F)
- AKAP6 (A-kinase anchoring protein 6)
- PRSS21 (serine protease 21)
- GSTT1 (glutathione S-transferase theta 1)
- TUBA3C (tubulin alpha 3c)
- GAGE13 (G antigen 13)
- HBB (hemoglobin subunit beta)
- PMEL (premelanosome protein)
- MYO5B (myosin VB)
- PRKG2 (protein kinase cGMP-dependent 2)
- CT45A10 (cancer/testis antigen family 45 member A10)
- MAGEC1 (MAGE family member C1)
- ARHGEF26 (Rho guanine nucleotide exchange factor 26)
- GAGE12J (G antigen 12J)
- HLA-DRB5 (major histocompatibility complex, class II, DR beta 5)
- PRSS54 (serine protease 54)
- BAALC (BAALC binder of MAP3K1 and KLF4)
- MORC1 (MORC family CW-type zinc finger 1)
- MAGEA6 (MAGE family member A6)
- FABP7 (fatty acid binding protein 7)
- TRPM1 (transient receptor potential cation channel subfamily M member 1)
- NRG3 (neuregulin 3)
- POTEF (POTE ankyrin domain family member F)
- RPS4Y1 (ribosomal protein S4 Y-linked 1)
- GAGE12G (G antigen 12G)
- PFKFB2 (6-phosphofructo-2-kinase/fructose-2,6-biphosphatase 2)
- MAGEA2 (MAGE family member A2)
- SSX2 (SSX family member 2)
- GAGE12E (G antigen 12E)
- ANKFN1 (ankyrin repeat and fibronectin type III domain containing 1)
- IGSF1 (immunoglobulin superfamily member 1)
- VCX3A (variable charge X-linked 3A)
- SPATA31C1 (SPATA31 subfamily C member 1)
- IL13RA2 (interleukin 13 receptor subunit alpha 2)
- PEG10 (paternally expressed 10)
- CDH12 (cadherin 12)
- POTEI (POTE ankyrin domain family member I)
- MAGEA3 (MAGE family member A3)
- GAGE2E (G antigen 2E)
- GAGE1 (G antigen 1)
- MAGEA12 (MAGE family member A12)
- ASB4 (ankyrin repeat and SOCS box containing 4)
- GAGE12F (G antigen 12F)
- CT45A7 (cancer/testis antigen family 45 member A7)
- PRDM7 (PR/SET domain 7)
- POTEE (POTE ankyrin domain family member E)
- MEGF10 (multiple EGF like domains 10)
- TM4SF19 (transmembrane 4 L six family member 19)
- GABRA3 (gamma-aminobutyric acid type A receptor subunit alpha3)
- USP9Y (ubiquitin specific peptidase 9 Y-linked)
- MUC19 (mucin 19, oligomeric (gene/pseudogene))
- CSMD1 (CUB and Sushi multiple domains 1)
- C4B_2 (complement component 4B (Chido/Rodgers blood group), copy 2)
- SPINK5 (serine peptidase inhibitor Kazal type 5)
- DNAH2 (dynein axonemal heavy chain 2)
- FRAS1 (Fraser extracellular matrix complex subunit 1)
- CT45A5 (cancer/testis antigen family 45 member A5)
